Gene set: LJP005 A549 24H-WZ-3105-0.37
Species: Homo sapiens
Database: Enrichr library LINCS L1000 Chem Pert
Set type: genes differentially expressed after treatment with a drug or compound
Resource: https://clue.io/

Up-regulated or higher (95):
- A2M (alpha-2-macroglobulin)
- ACP3 (acid phosphatase 3)
- ADI1 (acireductone dioxygenase 1)
- APOD (apolipoprotein D)
- ATF3 (activating transcription factor 3)
- BIRC3 (baculoviral IAP repeat containing 3)
- BST2 (bone marrow stromal cell antigen 2)
- CA2 (carbonic anhydrase 2)
- CALML5 (calmodulin like 5)
- CCL19 (C-C motif chemokine ligand 19)
- CCL2 (C-C motif chemokine ligand 2)
- CCL20 (C-C motif chemokine ligand 20)
- CCN1 (cellular communication network factor 1)
- CCN2 (cellular communication network factor 2)
- CD9 (CD9 molecule)
- CDC42 (cell division cycle 42)
- CHI3L1 (chitinase 3 like 1)
- CLU (clusterin)
- CSRP2 (cysteine and glycine rich protein 2)
- CXCL8 (C-X-C motif chemokine ligand 8)
- DDA1 (DET1 and DDB1 associated 1)
- DIO2 (iodothyronine deiodinase 2)
- EGR1 (early growth response 1)
- EGR3 (early growth response 3)
- EIF5A (eukaryotic translation initiation factor 5A)
- EMP1 (epithelial membrane protein 1)
- ESR1 (estrogen receptor 1)
- FGL2 (fibrinogen like 2)
- FOS (Fos proto-oncogene, AP-1 transcription factor subunit)
- FOSB (FosB proto-oncogene, AP-1 transcription factor subunit)
- FOSL1 (FOS like 1, AP-1 transcription factor subunit)
- GADD45A (growth arrest and DNA damage inducible alpha)
- GADD45B (growth arrest and DNA damage inducible beta)
- GLIPR1 (GLI pathogenesis related 1)
- GPER1 (G protein-coupled estrogen receptor 1)
- GPM6A (glycoprotein M6A)
- H1-2 (H1.2 linker histone, cluster member)
- H2BC12 (H2B clustered histone 12)
- H2BC12L (H2B clustered histone 12 like)
- H2BC21 (H2B clustered histone 21)
- H2BC6 (H2B clustered histone 6)
- H2BC8 (H2B clustered histone 8)
- HBEGF (heparin binding EGF like growth factor)
- HLA-DQA1 (major histocompatibility complex, class II, DQ alpha 1)
- HLA-DQB1 (major histocompatibility complex, class II, DQ beta 1)
- ID4 (inhibitor of DNA binding 4)
- IER3 (immediate early response 3)
- IFI27 (interferon alpha inducible protein 27)
- IFI6 (interferon alpha inducible protein 6)
- IFITM1 (interferon induced transmembrane protein 1)
- IGFBP7 (insulin like growth factor binding protein 7)
- IL7R (interleukin 7 receptor)
- KRT23 (keratin 23)
- LTB (lymphotoxin beta)
- MAFF (MAF bZIP transcription factor F)
- MECOM (MDS1 and EVI1 complex locus)
- MMP7 (matrix metallopeptidase 7)
- MMP9 (matrix metallopeptidase 9)
- MT1E (metallothionein 1E)
- MT1F (metallothionein 1F)
- MT1G (metallothionein 1G)
- MT1H (metallothionein 1H)
- MT1HL1 (metallothionein 1H like 1)
- MT1X (metallothionein 1X)
- MT2A (metallothionein 2A)
- NR4A3 (nuclear receptor subfamily 4 group A member 3)
- PCLO (piccolo presynaptic cytomatrix protein)
- PHLDA1 (pleckstrin homology like domain family A member 1)
- PI3 (peptidase inhibitor 3)
- PMAIP1 (phorbol-12-myristate-13-acetate-induced protein 1)
- PRNP (prion protein (Kanno blood group))
- PRR7 (proline rich 7, synaptic)
- PTGDS (prostaglandin D2 synthase)
- PTHLH (parathyroid hormone like hormone)
- RAG1 (recombination activating 1)
- RCAN1 (regulator of calcineurin 1)
- RND3 (Rho family GTPase 3)
- RTN1 (reticulon 1)
- SELE (selectin E)
- SERPINA3 (serpin family A member 3)
- SERPINE1 (serpin family E member 1)
- SFN (stratifin)
- SOCS2 (suppressor of cytokine signaling 2)
- SOX17 (SRY-box transcription factor 17)
- SPARCL1 (SPARC like 1)
- TACSTD2 (tumor associated calcium signal transducer 2)
- TMEM158 (transmembrane protein 158)
- TRD (T cell receptor delta locus)
- TWF1 (twinfilin actin binding protein 1)
- UGCG (UDP-glucose ceramide glucosyltransferase)
- VNN1 (vanin 1)
- WEE1 (WEE1 G2 checkpoint kinase)
- WIF1 (Wnt inhibitory factor 1)
- XIST (X inactive specific transcript)
- ZC3H12A (zinc finger CCCH-type containing 12A)

Down-regulated or lower (74):
NQO1, BEX3, RAP1GAP, SPG11, RAB4A, VCAN, SVIL, GSTA4, LAPTM4B, RHOBTB1, GALE, XBP1, UNC13B, COL5A1, SLC37A4, KCNJ15, PYCR1, ALDH3A1, PITX1, AHNAK2, CDC25B, FAM216A, TRIM16, CEBPA, ABCC3,
IMPA2, CHMP6, MSRB1, KRCC1, AOPEP, REG3A, TGM2, HACD1, IGFBP4, AKR1B1, TBL1X, MARCKS, FZD7, WIPI1, MID1IP1, TSKU, ALDH3B1, NIPSNAP1, LAMB1, BICC1, ASS1, GNE, CST1, RBP4, NOL3,
RARRES1, CEACAM5, PTGS2, KDELR3, PLPP1, POLD4, UBE3B, GPX2, USO1, COL5A2, PRSS3, MSRB2, PLIN2, PLAGL1, AARS1, TOX3, CEACAM6, REG1A, GSDME, DLK1, CBS, BRCA1, ANXA4, CBX5
